# BA-29-OX17_10uM

Organism: Homo sapiens
Source: Harmonizome dataset NIBR DRUG-seq U2OS MoA Box Gene Expression Profiles
Set type: drug perturbation
Association: gene-drug perturbation associations by differential expression of gene following drug perturbation
Measurement: gene expression by RNA-seq

Dose=10uM, 2-(Ethylamino)-1-[4-[5-methoxy-2-methyl-4-[[4-(2-propan-2-ylsulfonylanilino)pyrazolo[1,5-a][1,3,5]triazin-2-yl]amino]phenyl]piperidin-1-yl]ethanone, ALK Inhibitors targeting ALK (Novartis, 68256560)

Increased expression (177):
MT2A TIMP1 UPP1 CD63 ITM2C FAU FTH1 SQSTM1 NNMT HTN3 RPL19 HTN1 RPL38 MT1E RPLP2 HMGA1 RPL37 FTL CTSB ATP6V0B EIF4EBP1 HRNR GSTO1 MMP3 RPS2
RPS21 ATF4 COX6B1 RPS18 TRIB3 VGF RPL37A RPS5 RPL13A RNASEK RPS19BP1 RPL18A AVPI1 SERF2 RPL15 RPL26 GLRX CCL3 SLC3A2 RPL35 UBA52 RPS10 IL24 RPS15 BLVRB
RPLP1 NUPR1 PSMB3 RACK1 S100A6 ESM1 TMEM147 MYCT1 UBXN1 ZNF593 RPL23 LINC02762 SNRPD2 GDF15 CSTB NPC2 MFSD2B SPNS1 PSMB4 RNF145 AKR1A1 RPS25 PFDN2 BUD31 COX4I1
NDUFB9 ITGA2 BEST1 GRINA RSL24D1 PSMB7 SFTPA2 PDLIM4 RPL4 EEF1D RPS19 GRN INSL4 RPL27 PSMA7 RPL3 SMIM29 GPX4 RNASE1 TMSB10 COX6A1 RPS27 RPL36 LY6E RPL18
PHC2 MRPL13 OCIAD2 SSR4 YIF1A TOM1 RPL27A PSMB1 EIF1 UBC SNU13 CIB1 POLR2G HRH3 GULP1 CCL20 MMP10 RPL30 TPST1 LPXN ISG20 TRMT112 SP140 TGM2 PFN1
CD22 CEBPB RPL12 MPG RNF181 CIAO2B RPSA RPS8 NOP10 SSR3 RPL10A TM4SF19 RHOC COPRS SHC1 SCG5 RPL41 ELOB RPS20 DPM3 VIM COX5B RPL28 SCAMP3 IL18
MCTP1 ZNF114 CLTA RPL9 RPS24 NOP53 DNMBP VAT1 BEX2 NME1-NME2 AGTRAP KIFC3 LRP10 MRPL51 PSMA5 SLC20A1 PSME2 RPS16 SYP PRDX5 IER3 ITGB5 UQCR11 ARHGAP22 CD59
LTBR MCRIP1

Decreased expression (154):
DHRS2 RRM2 TUBB CLPTM1L ACTG1 TPM1 REXO2 TK1 MAGED1 PDLIM1 POTEF TAGLN EDN2 GPX1 STMN1 HSPB1 EEF1A2 FSCN1 MYH9 CLU TUBA1B SERPINH1 COL16A1 UBE2C TUBB4B
CENPM COL1A1 TMSB4X JPT1 TPI1 MARCKSL1 KRT80 GADD45B MCM7 CALR PCLAF GSTM4 NUDT15 TUBB2B UNC13D S100A10 MINDY4 THY1 PLCXD1 ASS1 LAMA5 CXCL14 C1orf198 TYMS RAB15
MXD3 GAMT MYL9 CRABP2 KRT81 SERPINE1 ACKR3 ID1 MYBL2 KRT8 TUBA3C MYL6 TAGLN2 CPA4 PTMA KRT17 CLDN4 POLR2E HNRNPD LMNA GPC1 S100A2 TINAGL1 BIRC5 AKR1B1
ROGDI POLA2 FDXR CARHSP1 MMP24 NDUFAF8 MDK FSTL1 SIVA1 RBM3 CKB CBX1 ESYT1 ANXA10 HCFC1R1 TFDP1 KREMEN2 KRT75 PALM FOXS1 DNMT1 STRA6 CD70 PKM LMCD1
KANK2 CDKN3 UQCC2 LRPAP1 CCNE1 TMPO BMP4 KCNJ3 C1QTNF2 HR PHPT1 HRCT1 EPS8L2 IDH2 KIF20A LFNG NES GINS2 PAFAH1B3 ZNF467 HNRNPA2B1 SRSF2 SYNGR1 TMEM37 TP53I11
ARSI ZWINT CADM4 PDXK CNN3 SUMO2 SLC25A11 RHOB LUC7L CAVIN1 WNT11 DPYSL3 CNPY4 DENR PCLO MCM3 SELENOH MRPL30 LOC112694756 TPX2 ASXL1 APLP1 AP1M2 TCF19 RCAN3
CENPF PPP2R1A TRIM58 HDLBP

Link: https://pubchem.ncbi.nlm.nih.gov/compound/68256560
